AC-91-AV48_10uM
Homo sapiens, Harmonizome dataset NIBR DRUG-seq U2OS MoA Box Gene Expression Profiles

Dose=10uM (Novartis)

Set type: drug perturbation
Association: gene-drug perturbation associations by differential expression of gene following drug perturbation
Measurement: gene expression by RNA-seq

Increased expression (22):
EIF4EBP1, KRT17, TIMP1, RPS2, UBA52, FTL, RPL28, COX6B1, RPL18, MRPL13, SERF2, LGALS1, RPLP1, MZT2B, SERP1, TBCB, GSTP1, RPL18A, ROMO1, LAMTOR1, MAMDC4, RPS15

Decreased expression (8):
- HNRNPA2B1 (heterogeneous nuclear ribonucleoprotein A2/B1)
- TPM1 (tropomyosin 1)
- LAS1L (LAS1 like ribosome biogenesis factor)
- FBXO28 (F-box protein 28)
- LRRC37B (leucine rich repeat containing 37B)
- ZXDB (zinc finger X-linked duplicated B)
- VAPA (VAMP associated protein A)
- ENOPH1 (enolase-phosphatase 1)
